Gene set: Nimesulide-30 mg/kg in Corn Oil-Rat-Liver-0.25d
Species: Rattus norvegicus
Database: Enrichr library DrugMatrix
Set type: genes differentially expressed in rat or human cells and tissues after a compound
Resource: https://ntp.niehs.nih.gov/drugmatrix/

Up-regulated or higher (262):
A2m, Acadm, Acsl4, Acyp1, Afg3l2, Ahcy, Aif1, Akr1c14, Akr7a3, Ammecr1l, Anapc2, Ankrd13c, Apoa1, Armc1, Asic3, Tat, Atp1b1, Atp5mc3, Atp5pb, Atp6v1h, Babam2, Bola1, Btf3, Bzw1, C17h6orf62-ps1,
C18h18orf32, C4bpb, Calm2, Canx, Capn15, Ccl6, Ccng1, Cd302, Cdc50a, Cdo1, Cdv3l1, CES5, Chchd4, Chtopl1, Cisd1, Cks1b, Clec4f, Clk4, Cmbl, Cops4, Cox14, Cstb, Cul3, Cxcl1, Cxhxorf38,
Cyp1a2, Cyp2c22, Cyp2c6, Cyp2e1, Cyp3a18, Cyp7a1, Dapk1, Dgat2, Dnajc15, Uox, Dsp, Dus1l, Dusp2, Egfr, Eif2s1, Eif2s2, Eif4a1, Enc1, Erlin1, F5, Fam98a, Fcgrt, Fmo5, Fos, G6pd,
Gadd45a, Gars1, Gc, Gda, Ghdc, Glyatl2, Gnpnat1, Grpel1, Gys2, Hacl1, Havcr1, Herpud1, Hmgcr, Hp, Hprt1, Hsd17b2, Hspa8, Hspb8, Hspe1, Ibsp, Ikzf5, Ipo7, Itih3, Itih4, Itpa,
Ivns1abp, Katnbl1, Kcna2, Kdelr2, Kgd4, Klf9, Lage3, Laptm4b, Ldhal1, Lmbrd1, LOC100125365, Lrrc57, Lsm5, Marchf6, Mat1a, Mat2b, Mbl1, Mgat3, Mgmt, Mgp, Mpnd, Mrpl15, Mrpl17, Mrpl28, Mrpl53,
Mrpl9, Mrps23, Mrps5, Mtarc2, Myadm, Naxd, Ndufa5, Ndufb11, Nedd4, Nedd8, Nit2, Nop58, Nptxr, Pah, Paxx, Pbld1, Pccb, Pck1, Pdlim1, Pfdn1, Pfdn5, Pgam1, Pgcka1, Phb2, Pigr,
Pip5k1c, Plekhf1, Plpbp, Pnpla2, Polg2, Polr2g, Polr2i, Pon1, Pop5, Ppa1, Ppif, Psma5, Psma6, Psmb3, Psmd4, Psme1, Ptcd3, Ptpn7, Pttg1ip, Pum3, R3hdm1, Rai14, Rarres2, Rbis, Rcl1,
Rdh16, Retreg1, RGD1561181, RGD1564906, Rheb, Rpl23, Rpl6, Rpp14, Rps10, Rps11, Rps17, Rps19, Rps20, Rps6, Rraga, Rrp7a, Rtl8a, S100a16, Sar1b, Scarb1, Sdcbp, Sds, Sec11a, Sec23b, Selenof,
Selenow, Sephs2, Serpina10, Serpina3n, Serping1, Sf3b2, Slc14a1, Slc25a33, Slc37a4, Slc38a2, Slco2b1, Smad5, Smim14, Snrpel1, Sparc, Spon2, Spp2, Srsf11, Stat3, Sub1, Sult1b1, Tacr1, Tbca, Tbce, Tcp1,
Tes, Tfrc, Thada, Tln2, Tmed7, Tmed9, Tmem126a, Tmem14c, Tmem256, Tmem50a, Tmem97, Tnfsf12, Trappc13, Trnt1, Tsku, Tspan12, Ttc1, Txn1, Txndc12, Tyrobp, Uba2, Ube2b, Ube2g2, Ube2l6, Ubxn6,
Uqcc2, Urah, Urod, Usp2, Vps29, Vps51, Washc3, Wbp2, Xirp1, Yipf1, Yipf5, Zfand6

Down-regulated or lower (338):
Aadat, Abat, Abcb11, Abcc6, Abhd14b, Acaa1b, Acadvl, Acat1, Acly, Acox1, Acox2, Acp2, Acsl1, Acss2, Adh1c, Adipor2, Adora1, Adora3, Adtrp, Agpat2, Agt, Ak3, Akr1a1, Akr1d1, Alb,
Aldh3a2, Amfr, Ang, Aox1, Apoa2, Apoa5, Apoc1, Apoe, Apoo, Arf5, Arhgef19, As3mt, Asgr1, Atp5f1a, Atp5f1c, Atp5f1d, Atp5mc1, Atp5mc2, Atp5mf, Atp6ap2, Avpr1a, Azgp1, Baat, Bkgd, Bles03,
Bri3, Bsg, C13h1orf115, C1h11orf58, C1qb, C3, Ca3, Calm3, Ccnl1, Ccs, Cdc42, Cfi, Chmp5, Chpt1, Cideb, Clpx, Clu, Cnppd1, Commd5, Comt, Cope, Copz1, Cox5a, Cp, Cpb2,
Cpq, Cpt1a, Crat, Csad, Csde1, Csrp1, Ctdsp1, Cth, Ctsc, Cxcl12, Cycs, Cyp2a2, Cyp2c11, Cyp2f4, Cyp3a23-3a1, Cyp4f6, Cyp51, Cyp8b1, Decr1, Degs1, Depp1, Dhrs3, Dhtkd1, Dio1, Dmgdh,
Dnaaf9, Dpys, Ebp, Ebpl, Eci3, Eef2, Ehhadh, Ei24, Enpep, Enpp3, Erp29, Etfb, Ethe1, Fabp1, Fads1, Fads2, Fah, Fbp1, Fbxo9, Fetub, Fgb, G0s2, G6pc1, Gamt, Gbe1,
Gcgr, Gckr, Gjb1, Glod5, Gnmt, Grhpr, Gsta2, Gstm1, Gsta3, Guk1, H2az2, Haao, Hadh, Hao2, Hhex, Hibadh, Hmgcs1, Hnrnpf, Hoga1, Hpn, Hrg, Hsd17b10, HSD3B, Hsd3b7, Hspa5, Id2,
Id3, Idi1, Immt, Inhbe, Insig2, Isca2, Ivd, Kank1, Kat2b, Khk, Klkb1, Kmo, Kynu, Lamp2, Larp4b, Lcat, Ldha, Lgals8, Lhpp, Lipc, LOC120102456, Macrod1, Mal2, Map2k5, Masp2,
Mavs, Mgat4b, Mgst1, Mif, Minpp1, Mrfap1, Mrps7, Msmo1, Msrb1, Mtarc1, Mvk, Mxd4, Naxe, Ncln, Ndufa3, Ndufb7, Ndufb8, Ndufs2, Ndufs7, Ndufv2, Ninj1, Nipsnap1, Nit1, Nlgn2, Nme2,
Nr1h3, Nr1h4, Nr1i2, Nrep, Nsdhl, Nt5e, Oaf, Orm1, Os9, Osgin1, Otc, P4hb, Pabir1, Pacc1, Park7, Pdia3, Pdia4, Pecr, Pemt, Pgk1, Pgrmc1, Pgrmc2, Pitpna, Pklr, Plbd1,
Plg, Pmvk, Pnrc1, Polg, Pon2, Popdc2, Ppm1a, Ppp1r3c, Prdx1, Prelid1, Prkd3, Proc, Prodh2, Prph, Psma1, Psma2, Psmb4, Psmd12, Psme4, Pxmp2, Pyroxd2, Rack1, Raly, Rbp1, Rcbtb2,
Rdh7, Reep6, Retsat, RGD1565157, Rida, Rnase4, Rnf130, Rnf139, Rnf19a, Rpl29, Rpl39, Rps8, Rpsa, Sc5d, Sccpdh, Scoc, Scp2, Sdc2, Sdhb, Secisbp2l, Selenbp1, Selenop, Serp1, Serpina3c, Serpina3m,
Serpind1, Sert1, Sfr1, Shfl, Shmt2, Sigmar1, Slc10a1, Slc16a1, Slc25a25, Slc25a3, Slc25a30, Slc27a2, Slc2a2, Slc39a4, Snw1, Snx3, Sod1, Spop, Sptbn1, Srd5a1, Stac3, Stard10, Stard7, Suclg1, Sult1a1,
SULT1C1, Sult1e1, Sult2a1, Swi5, Taldo1, Tardbp, Tgm2, Tm4sf4, Tmbim6, Tmem135, Tmem150a, Tmem176a, Tmem205, Tollip, Tomm22, Tpt1, Tsc22d1, Tspan31, Tst, Tubb4b, Ubqln1, Ugp2, UGT1A6, Ugt2b15, Unc5a,
Uqcrc2, Uqcrh, Use1, Vdac3, Vkorc1, Vmp1, Vtn, Wbp1l, Wdr12, Wsb2, Xylb, Zfp36l1
